Gene set: THTPA
Species: Homo sapiens
Database: Harmonizome dataset LINCS L1000 CMAP CRISPR Knockout Consensus Signatures
Description: thiamine triphosphatase. This gene encodes an enzyme which catalyzes the biosynthesis of thiamine disphophate (vitamin B1) by hydrolysis of thiamine triphosphate. Alternative splicing results in multiple transcript variants. [provided by RefSeq, Dec 2011] (NCBI Entrez Gene Database, 79178)
Link: https://ncbi.nlm.nih.gov/gene/79178
Set type: gene perturbation
Association: gene-gene associations by differential expression of gene A following perturbation of gene B
Measurement: gene expression by L1000 assay

Increased expression (250):
RPS4Y1, SYNGR3, LTF, LGALS13, JCHAIN, EIF1AY, PAK1, GLOD4, SRPX, KDM5D, AK4, LRRC17, APOBEC3B, CX3CR1, KIFAP3, LAPTM4B, GPR65, ANXA1, TLR4, PTN, S100A8, ANXA6, OXTR, ALDH1A1, CLIC4,
NIBAN1, CD59, SCGB2A1, ARID4A, FOXG1, PLEKHB1, SLC15A2, SYNE3, TADA2A, PNMA2, CFI, PIP5K1B, PUF60, UCHL1, XK, ITGA4, ALOX5AP, PADI2, CD200, ANXA2, DEFB1, KRT19, ABCG2, SNX10, PRDX6,
PHLDA1, DNTT, BEX1, FEZ1, APOBEC3G, GYPC, PTPN22, DDX11, CASP8, PECR, CCL15, AP1S2, EPAS1, FXYD5, TAF9B, SERPINB2, ARHGAP15, BCAT1, SORL1, SLC2A3, ITGAM, CD69, CD86, SMYD2, CDC20,
FGG, ATF3, CETN2, HIPK3, S100A10, CD48, MDK, SUPV3L1, SERPINB8, CMAHP, ANXA4, SPON1, RPS5, LCP1, VTCN1, ARHGAP26, GLUL, RGS4, BLVRB, CCK, NRIP3, NID1, CCNG1, RHOC, ANXA3,
SLC22A4, CD302, ATP2B4, IQGAP2, DIRAS3, ELANE, PITX3, DPYD, GLDC, GSAP, BAMBI, SLPI, DDX3Y, GPN1, LPAR6, NPC2, AREG, F2RL1, GLIPR1, TMEM255A, SKP1, SLIT1, KRT15, AP2B1, MPP1,
TLR7, DLGAP5, OLR1, HCRTR1, HBD, WFDC2, SERPINB1, FLI1, CNOT4, ATP6V0E2, TNFSF4, SLC17A6, PIP4K2B, COBL, TMOD1, FOLR1, TCEAL2, CYP4B1, SORT1, REEP5, HAS2, TANK, HBB, TFPI, PRKCA,
SIDT1, PIK3R1, SLC4A4, CRNKL1, SUB1, CORO1A, STEAP1, EXOC5, MS4A4A, PLP1, GNA13, OLFML3, RNASE6, SERPINE2, ELF3, GABRP, MYO1C, NCF2, PLCB1, TMX4, BIN2, FLRT3, PRF1, VSIG4, NEK7,
ENO2, CCNB1IP1, SOX17, RAD54B, PMP2, SOX11, AZIN1, EYA2, ADCY7, ITM2C, ERAP1, HAUS4, SERPINH1, AKAP7, SLC30A10, SLC25A12, CAPNS1, CLEC2D, MLF1, AMPH, OPTN, DCAF6, CST7, EHBP1, DNAJC22,
BAG2, SLC67A1, POLB, S100B, SAMHD1, SLC5A6, PER3, DCBLD2, IGFBP2, TARBP1, MAL, SAMSN1, TAGLN2, PCTP, FMO5, PLA2G10, DHRS2, TMOD3, CD1D, FAR2, NHERF1, LGALS3, TIPRL, SRR, FERRY3,
ANG, IFI16, GNAQ, CAPG, B3GNT2, GCFC2, PRKCQ, SCN3A, KRT8, GAP43, PEA15, P2RX4, SARS1, PLS1, SUMO3, CD99, LTA4H, IL10RB, DCUN1D4, NAV3, CYP7A1, ANXA2P2, TSPAN3, SELL, LCP2

Decreased expression (250):
MAP7, HOXC6, ZDHHC6, XIC, SGK1, GOLGA8A, CXCL14, SLC38A1, LIMCH1, PTK2, ABLIM1, CCL19, HSPA1A, DOCK9, LYPD3, GAPDH, COMP, ADIRF, DEGS1, AQP3, SLCO4A1, MMP3, NNMT, ZNF160, GPNMB,
CD40, SIK1, CPE, SEMA6A, TIMP3, TCEAL9, FBXW12, CUX1, SEMA3F, MMP9, CHST2, CEACAM5, SLC12A2, ZNF721, PLA2G2A, PRUNE2, CTBP2, CXCL1, SLCO3A1, GAREM1, SERPINB5, TRIM29, ACSL1, DACH1, NEAT1,
ENPP2, KCNK3, ACKR3, PRR11, ZNF586, WSB1, INSR, GDF15, SEPTIN10, TMEM45A, CHGB, NFATC3, CALD1, MAF, MCAM, SDC2, PDE10A, NOTCH2NLA, HOXC10, SLC31A2, QPCT, SMC1A, TGFBI, HAUS2, BASP1,
LTB, CXCL9, HSPG2, SASH1, ATP8B1, DEFB4A, VWF, TNC, RASIP1, KRT16, COXFA4L2, RGS5, EIF2S3, PIGG, PFKFB3, TOB1, DIP2A, GNG11, PNISR, GUSBP3, CXCL13, LONP2, PXDC1, ANGPTL2, TBX3,
NFIB, KRT17, PAX5, SOWAHC, NBPF10, ABHD2, RAPGEF5, DSG3, GOLGA8H, SPOCK1, PHACTR2, CTNND1, PIP, DKFZP586I1420, JAM3, AKAP8, AOPEP, AUTS2, FOSB, SLC39A6, SCGN, MTUS1, SLC16A6, TAOK1, NDRG1,
CRABP2, TRAF5, DEFA5, PSD3, MIR22HG, HOXC4, ARPP19, INSM1, SETD6, BTG1, CPT1A, ZCCHC2, CPS1, S100A2, OSBPL10, PKP1, ADGRF5, GREM1, MCM2, MMP12, CCL21, PCDH9, TCF7, PLVAP, FABP4,
TNFAIP6, BGN, TMEM204, CXCL8, FAM13B, LAMA5, RGCC, BRD4, RTN2, CPB1, SEMA3C, MAP3K5, ZNF611, TOB2, CD1C, EPHX3, TIAL1, RABEP2, ADAMTS5, WDFY3, CRYBG3, MID1, FASN, TIMM22, LPCAT1,
FOXO1, EIF1AX, SPRR2B, LSM5, PKD1P1, DSC2, RUFY3, NKTR, DYNLL1, LY6D, DDX3X, TCIM, PLXND1, SMARCC2, JUP, NFAT5, DAB2, DSG1, FBN2, SFN, LTBP2, EIF6, CYP26B1, KRT14, CA12,
RAPSN, IRS2, ATP5ME, FAM53B, HECA, RPL10, SH3BGRL, KAT6A, UBQLN4, LPP, MXD4, DYNC1LI2, POLR1B, CDR2L, NPIPA1, SRRT, ZNF91, BBX, LITAF, REXO2, DAZAP1, CSK, KMT2A, MTCL2, MINK1,
REG1A, TBC1D16, RAMP3, PTGIS, SNRNP70, PDZK1IP1, ZNF562, MKNK2, NEMP1, PRKACB, ZBTB20, CCNL2, PLEKHA1, TNNI2, BRD2, TBC1D9, KDM5C, TMEM243, TBC1D4, TSPAN9, DEFA6, KANK1, LUC7L3, PROCR, TSPAN12
